# GRM1

Organism: Homo sapiens
Source: Harmonizome dataset LINCS L1000 CMAP CRISPR Knockout Consensus Signatures
Set type: gene perturbation
Association: gene-gene associations by differential expression of gene A following perturbation of gene B
Measurement: gene expression by L1000 assay

glutamate receptor, metabotropic 1. This gene encodes a metabotropic glutamate receptor that functions by activating phospholipase C. L-glutamate is the major excitatory neurotransmitter in the central nervous system and activates both ionotropic and metabotropic glutamate receptors. Glutamatergic neurotransmission is involved in most aspects of normal brain function and can be perturbed in many neuropathologic conditions. The canonical alpha isoform of the encoded protein is a disulfide-linked homodimer whose activity is mediated by a G-protein-coupled phosphatidylinositol-calcium second messenger system. This gene may be associated with many disease states, including schizophrenia, bipolar disorder, depression, and breast cancer. Alternative splicing results in multiple transcript variants encoding different isoforms. [provided by RefSeq, May 2013] (NCBI Entrez Gene Database, 2911)

Increased expression (250):
DNAJA3 TSPAN8 ADO MYBPC1 NRN1 EGR2 CA2 LAMP3 LUM OLFM1 MYO1C DAXX WNT5A S100P LCP1 CHI3L2 BEX1 SORD SELL FABP7 S100A7 NIBAN1 BCL11B CARMIL1 CXCL13
FABP4 LYZ CHEK2 FXYD3 HSD11B1 GUCY2C IL1RN HBB LTF CH25H HAL THYN1 NHS MMP12 WDR7 PI3 EEF1A2 EGR3 SERPINA3 TFF1 NPY1R SERPINB5 TRIM14 BIRC3 CHN1
TFPI TMSB15A DLK1 HOMER1 GSTM3 CANX NDN RBBP4 PLGRKT PDE4B LMO2 STEAP1 ARID4A HOPX GPM6B CCL22 SELENOW SOX9 CEACAM1 PTPRZ1 SLC16A1 ERGIC3 GPC3 ERGIC2 KRT17
GMDS DIRAS3 DMAC2L STOM RPRD1A AK4 PEG3 RNF167 RPA2 PLK1 CCR7 CD52 KRCC1 DRC9 BTN3A2 TERF2 PPP2R3C GALNT12 CSRP3 FGF13 TMEM45A ZNF267 SLC22A4 GDI2 SET
DPYSL3 SLC26A3 PHB2 ERAP1 NTRK2 ITGA6 RNASEH2A LGALS3BP A2M PLP1 MT1M RPP40 DCTN4 AKAP7 ASAP1 HAT1 ALDH5A1 HCP5 SYT1 DIO2 PYROXD1 GALNT7 PRKAG1 SLC35A5 ATAD2
DPH5 GYG1 PADI2 PRDX2 NCAM1 EIF5A ZDHHC6 IFIT1 ARHGEF6 TCN1 RXYLT1 POU4F1 USP18 SKIC8 LTB NR1H3 SNHG32 HSPA8 IFI6 ISG20 PSMB8 C7 IFI44L RAB13 MUC5AC
BEX3 PHF11 HERC5 ZNF24 GBP1 CPVL ADPRM CSPG5 COL15A1 CNOT8 RMI1 PCSK6 SERPINB9 RPS26 GATM NDUFB5 EIF2S3 WDR76 SOX11 NCOA4 ACP3 FGF2 IMPDH2 OXSM ASF1B
S100B PSAT1 HAX1 HSDL2 CCDC91 SERPINB4 COPS7A MSMB MARCKSL1 ATRAID GIMAP5 MRPS28 UQCRC2 MDH1 TBC1D4 TSPYL5 IL7R SELENOP ADCY3 TNFAIP6 UGP2 ADRA2A DHRS9 SPINK5 KIFAP3
TDP1 GIN1 HNMT CDCA3 CIAO3 GRAMD1C GREB1 RAD54B CCL17 SRPRB DEFB4A COX15 TIMM9 BANK1 PIK3C2B CCT4 PSPC1 NUP37 ERAP2 POT1 GIMAP4 PRAME OXTR PPP2R5C BMAL2
LANCL1 APEX1 TYRP1 CCNA2 BHLHE41 IL15 GPR171 KIF18A C1orf115 SUCLG2 CHPT1 ZNF200 SELP CCK KRT13 IGFBP5 YIPF6 CD2 CDH3 AQP1 PMP2 KDSR ID4 FA2H GABARAPL2

Decreased expression (248):
HSPB1, HTRA1, ALDH1A1, PLK2, MAP7, NOTCH1, POSTN, PTK2B, CD9, XIC, LDOC1, PEG10, JAG1, SMAD7, GAS6, EXT1, THBS1, SFRP4, AEBP1, CTSD, INHBA, IPO13, COMP, LGR4, FBN2,
LAMB1, NOTCH2NLA, PERP, BGN, S100A4, ADAM9, COL9A2, ATP8B1, S100A11, THBS2, PLEKHM1, RNPS1, LYN, EML3, TFPI2, PTPRD, KCTD12, SCGB2A1, KRT19, CTSZ, PDGFRA, AKR1C2, ADGRF5, USP3, AKR1C1,
NOX4, RCBTB2, SERPINB2, ARL4C, ZNF91, TRAPPC6A, METRN, HOMER3, TSPAN12, ZNF160, CPSF4, IER5, VTCN1, DPYSL2, EPS8L2, NEAT1, SLC4A2, SH3TC1, BHMT2, BMP4, HMOX1, KRT7, NID2, AKR1B1, CCN2,
SLC7A7, SLC38A1, NRCAM, DEGS1, HAUS2, SNRNP70, SGCE, CA12, ALDH2, CTNND1, GADD45A, HCLS1, CLDN3, RRBP1, POLR2D, SPOCK1, PELI1, ZNF721, GLS, GOLGA8H, LSS, IFNAR1, ALDH8A1, ALDH3A2, DYNLL1,
CD14, SMURF2, SPATA20, TAX1BP3, LGALS1, CHP1, MFAP2, RHOB, YTHDF1, SYNE1, REXO2, EDN1, PXDC1, CSK, NOTCH2, ANPEP, NXN, VEGFA, TIMP3, MAPK8IP3, GPX3, SCPEP1, FBXW12, PGGHG, ENC1,
GGT1, TLN1, FN1, GHR, NOP56, ELN, AMOTL2, LAMA5, CREB1, SLC3A1, DKK1, ASS1, CILP, DDX3X, RIPK4, TNFRSF25, CDKN2A, TIMM22, TAGLN, TGFB1, KRT18, SCAF4, NELL1, FXYD2, SLC2A6,
MEST, TUFT1, ARHGAP29, CAVIN1, DPP4, NUAK1, JMJD6, LMNA, SWAP70, H1-2, NBPF10, SQLE, TPSAB1, IL6R, AAMDC, DAB2, PCP4, UCKL1, P3H2, AOC1, EPHX1, CD37, PPP1R14B, BCAT2, FRMD4B,
MIR22HG, EMX2, GALNT2, PLAAT3, ESR1, STAB1, P4HTM, RFTN1, EFNB2, FOLR1, G6PD, GALNT14, CAPN1, AHR, EHD2, INAVA, FASN, ECM1, USP32P2, MAMLD1, KRT8, SNAI2, DSE, NPIPB3, NVL,
INPPL1, ZSCAN18, CCL2, SSH1, DIP2A, SNX7, WASL, ISYNA1, SCGB1D2, VAV3, SGK1, MLLT3, TSPOAP1, BPGM, FBXL7, GSTA1, SKIC2, MLLT11, MCOLN1, VCAN, WT1, SLC29A1, POLR2L, TVP23B, GBA3,
DSTN, SHB, ACAT1, AKR1C3, TUBB4B, SAFB2, RPRD2, MAPKBP1, GNG11, ZNF329, KDR, DKFZP586I1420, REG1A, DNAJB2, ASPN, KLC2, PSME4, UGDH, PRKCI, TNS3, GLIPR1, MICAL2, TYMS

Link: https://ncbi.nlm.nih.gov/gene/2911
